Set: CRCGN014_HEPG2_3H:F16
Species: Homo sapiens
Database: Harmonizome dataset Carcinogenome Chemical Perturbation Carcinogenicity Signatures
Description: 2,4,6-trimethylaniline 20.07 um perturbation at 3 h in HEPG2 (Carcinogenome)
Set type: small molecule perturbation
Association: gene-small molecule perturbation associations by differential expression of gene following small molecule perturbation
Measurement: gene expression by L1000 assay

Increased expression (19):
- DYNLT3 (dynein light chain Tctex-type 3)
- SKIC8 (SKI8 subunit of superkiller complex)
- BZW2 (basic leucine zipper and W2 domains 2)
- ADRB2 (adrenoceptor beta 2)
- GNAI1 (G protein subunit alpha i1)
- P4HTM (prolyl 4-hydroxylase, transmembrane)
- PEX11A (peroxisomal biogenesis factor 11 alpha)
- CHMP6 (charged multivesicular body protein 6)
- STXBP2 (syntaxin binding protein 2)
- STIMATE (STIM activating enhancer)
- CXCL2 (C-X-C motif chemokine ligand 2)
- RRS1 (regulator of ribosome synthesis 1)
- DIPK1A (divergent protein kinase domain 1A)
- PLSCR3 (phospholipid scramblase 3)
- KDM5A (lysine demethylase 5A)
- CCL2 (C-C motif chemokine ligand 2)
- TIMM22 (translocase of inner mitochondrial membrane 22)
- ZNF589 (zinc finger protein 589)
- PTK2 (protein tyrosine kinase 2)

Decreased expression (16):
- TXNDC9 (thioredoxin domain containing 9)
- LAP3 (leucine aminopeptidase 3)
- ADI1 (acireductone dioxygenase 1)
- KDM3A (lysine demethylase 3A)
- LDHD (lactate dehydrogenase D)
- DSG2 (desmoglein 2)
- IARS2 (isoleucyl-tRNA synthetase 2, mitochondrial)
- NRIP1 (nuclear receptor interacting protein 1)
- CDC20 (cell division cycle 20)
- CCNB2 (cyclin B2)
- CSK (C-terminal Src kinase)
- GNAS (GNAS complex locus)
- PLEKHJ1 (pleckstrin homology domain containing J1)
- NGRN (neugrin, neurite outgrowth associated)
- EIF5 (eukaryotic translation initiation factor 5)
- HMGCS1 (3-hydroxy-3-methylglutaryl-CoA synthase 1)
